Organism: Homo sapiens
Source: Enrichr library LINCS L1000 Chem Pert
Set type: genes differentially expressed after treatment with a drug or compound
Resource: https://clue.io/

Up-regulated or higher (93):
- GGCX (gamma-glutamyl carboxylase)
- FOXI1 (forkhead box I1)
- CRYZ (crystallin zeta)
- CDC14A (cell division cycle 14A)
- SYNE2 (spectrin repeat containing nuclear envelope protein 2)
- MELK (maternal embryonic leucine zipper kinase)
- CHRDL1 (chordin like 1)
- PODXL (podocalyxin like)
- RPL31 (ribosomal protein L31)
- CPA2 (carboxypeptidase A2)
- GYS1 (glycogen synthase 1)
- ALDH3B1 (aldehyde dehydrogenase 3 family member B1)
- ATXN10 (ataxin 10)
- DPP3 (dipeptidyl peptidase 3)
- ARL4A (ARF like GTPase 4A)
- CNPY4 (canopy FGF signaling regulator 4)
- SLC22A1 (solute carrier family 22 member 1)
- PTGDR (prostaglandin D2 receptor)
- CDKN2D (cyclin dependent kinase inhibitor 2D)
- SLC3A2 (solute carrier family 3 member 2)
- HLF (HLF transcription factor, PAR bZIP family member)
- RPL18 (ribosomal protein L18)
- CAPN1 (calpain 1)
- ENC1 (ectodermal-neural cortex 1)
- APBB2 (amyloid beta precursor protein binding family B member 2)
- DLGAP2 (DLG associated protein 2)
- ALDH1A3 (aldehyde dehydrogenase 1 family member A3)
- NPRL3 (NPR3 like, GATOR1 complex subunit)
- GAPDH (glyceraldehyde-3-phosphate dehydrogenase)
- NOSIP (nitric oxide synthase interacting protein)
- CCDC92 (coiled-coil domain containing 92)
- ANAPC5 (anaphase promoting complex subunit 5)
- TP53 (tumor protein p53)
- ALG12 (ALG12 alpha-1,6-mannosyltransferase)
- PLXDC1 (plexin domain containing 1)
- DDX19A (DEAD-box helicase 19A)
- IGHM (immunoglobulin heavy constant mu)
- COPE (coat protein complex I subunit epsilon)
- APOE (apolipoprotein E)
- ALDH7A1 (aldehyde dehydrogenase 7 family member A1)
- CREBBP (CREB binding lysine acetyltransferase)
- ATP2B2 (ATPase plasma membrane Ca2+ transporting 2)
- ELAVL2 (ELAV like RNA binding protein 2)
- CAPN10 (calpain 10)
- BRD4 (bromodomain containing 4)
- RFX1 (regulatory factor X1)
- HSPH1 (heat shock protein family H (Hsp110) member 1)
- ADAM28 (ADAM metallopeptidase domain 28)
- CHKB (choline kinase beta)
- SORBS3 (sorbin and SH3 domain containing 3)
- APRT (adenine phosphoribosyltransferase)
- SOS2 (SOS Ras/Rho guanine nucleotide exchange factor 2)
- SPINK2 (serine peptidase inhibitor Kazal type 2)
- MPC2 (mitochondrial pyruvate carrier 2)
- AKT1 (AKT serine/threonine kinase 1)
- TMEM230 (transmembrane protein 230)
- ACTB (actin beta)
- GULP1 (GULP PTB domain containing engulfment adaptor 1)
- ATP2C1 (ATPase secretory pathway Ca2+ transporting 1)
- FEV (FEV transcription factor, ETS family member)
- MAPKBP1 (mitogen-activated protein kinase binding protein 1)
- CCNA2 (cyclin A2)
- GNB5 (G protein subunit beta 5)
- ITGA7 (integrin subunit alpha 7)
- SIKE1 (suppressor of IKBKE 1)
- LHCGR (luteinizing hormone/choriogonadotropin receptor)
- ALG8 (ALG8 alpha-1,3-glucosyltransferase)
- ZXDB (zinc finger X-linked duplicated B)
- COL5A3 (collagen type V alpha 3 chain)
- ADCYAP1 (adenylate cyclase activating polypeptide 1)
- CD164 (CD164 molecule)
- CLPP (caseinolytic mitochondrial matrix peptidase proteolytic subunit)
- DNAJC6 (DnaJ heat shock protein family (Hsp40) member C6)
- AURKA (aurora kinase A)
- CHRNA4 (cholinergic receptor nicotinic alpha 4 subunit)
- EIF5B (eukaryotic translation initiation factor 5B)
- STXBP1 (syntaxin binding protein 1)
- RSU1 (Ras suppressor protein 1)
- SPPL2B (signal peptide peptidase like 2B)
- PIGB (phosphatidylinositol glycan anchor biosynthesis class B)
- ARHGEF3 (Rho guanine nucleotide exchange factor 3)
- ARID5B (AT-rich interaction domain 5B)
- ATP2A3 (ATPase sarcoplasmic/endoplasmic reticulum Ca2+ transporting 3)
- BCLAF1 (BCL2 associated transcription factor 1)
- TSC22D3 (TSC22 domain family member 3)
- SKIC2 (SKI2 subunit of superkiller complex)
- SYNGR3 (synaptogyrin 3)
- GPER1 (G protein-coupled estrogen receptor 1)
- PLXNA1 (plexin A1)
- CREBZF (CREB/ATF bZIP transcription factor)
- CBLL1 (Cbl proto-oncogene like 1)
- AXIN1 (axin 1)
- CDC25B (cell division cycle 25B)

Down-regulated or lower (30):
- KRIT1 (KRIT1 ankyrin repeat containing)
- USP7 (ubiquitin specific peptidase 7)
- MYO1F (myosin IF)
- DOCK6 (dedicator of cytokinesis 6)
- TBC1D1 (TBC1 domain family member 1)
- IKBKE (inhibitor of nuclear factor kappa B kinase subunit epsilon)
- CNOT4 (CCR4-NOT transcription complex subunit 4)
- BCL6 (BCL6 transcription repressor)
- ATXN1 (ataxin 1)
- L1TD1 (LINE1 type transposase domain containing 1)
- NR3C1 (nuclear receptor subfamily 3 group C member 1)
- GFAP (glial fibrillary acidic protein)
- GUCY1A2 (guanylate cyclase 1 soluble subunit alpha 2)
- GABRG2 (gamma-aminobutyric acid type A receptor subunit gamma2)
- EPS8L2 (EPS8 signaling adaptor L2)
- FRMPD4 (FERM and PDZ domain containing 4)
- GAS2 (growth arrest specific 2)
- GPR85 (G protein-coupled receptor 85)
- KCNJ12 (potassium inwardly rectifying channel subfamily J member 12)
- P4HA2 (prolyl 4-hydroxylase subunit alpha 2)
- MRPL24 (mitochondrial ribosomal protein L24)
- EIF4ENIF1 (eukaryotic translation initiation factor 4E nuclear import factor 1)
- MROH9 (maestro heat like repeat family member 9)
- TAF4 (TATA-box binding protein associated factor 4)
- ALOX12 (arachidonate 12-lipoxygenase, 12S type)
- KIR3DL1 (killer cell immunoglobulin like receptor, three Ig domains and long cytoplasmic tail 1)
- NOX1 (NADPH oxidase 1)
- L1CAM (L1 cell adhesion molecule)
- EPB41L1 (erythrocyte membrane protein band 4.1 like 1)
- IFFO1 (intermediate filament family orphan 1)

Gene list: CPC013 VCAP 24H-c8273-10.0
